Organism: Mus musculus
Source: Enrichr library Gene Perturbations from GEO
Set type: genes differentially expressed after knockdown, knockout, mutation or overexpression of the named gene
Resource: http://www.ncbi.nlm.nih.gov/geo/

Up-regulated or higher (303):
Copz2, Rnaset2a, Rpl27a, Anpep, Marcks, Wls, Scpep1, Ppt2, Hopx, Ptx3, Pycr1, Basp1, Scap, Ifitm1, Fbln2, Rps18, Fbn1, Nid2, Slc23a2, Igfbp2, Stt3b, Ube2c, Fbln1, Cnih1, Sorcs2,
Gm12508, Slc39a7, Itgb5, Rpl4, Uba52, H2ac23, Selenoh, Fau, LOC100503055, Nt5dc2, Erdr1x, Ctsk, Fibin, Tgfbi, Rpsa, Slc7a5, Atf5, Col16a1, D17H6S56E-5, Lmna, Rasa3, Amot, P3h4, Egr1, Ptprd,
Zic3, Sfr1, Zfp703, Ccn4, Timp1, Gpc1, Snai1, Cdc16, Tnmd, Pld3, Arhgdia, Rps12, Calu, Scara5, Tcf7l1, Fstl1, Mt2, Ppia, Cst3, Apod, Eef1g, Fkbp7, Igfbp5, P4hb, Mfap4,
Gpx1, Gba1, Cd99, P4ha2, Vim, Tcp1, Itm2c, Ccnd3, Stub1, Col6a1, Rpl13a, Adgra2, Psat1, Col8a1, Pdia5, Rcn1, Col5a2, Cbfb, Ndufv3, Fgfr2, Lpar1, Rpn1, Mmp14, Fmod, Twist2,
Cald1, Meg3, Aebp1, Myl9, Col1a1, Ptn, Ctsa, Slc1a3, Efemp2, Tnc, BC094435, Ext1, Sh3bgrl3, Plod3, Ybx1, Rps10, Grem2, Rbm3, Steap3, B2m, Smoc2, Prrx2, Gnai2, Sulf2, Ap2m1,
Limd2, Vdac2, Pdgfra, Cnn2, F3, Rpl37a, Fbn2, Ckap4, Dpysl3, Usp22, Srm, Marveld1, Thy1, Glg1, Fkbp9, Zic1, Rps28, Gm10709, Olfml3, Pkd1, Tgfbr2, Nsfl1c, Tspan4, Csrp2, Cul7,
Gpr155, Col1a2, Irs1, Mylip, Asns, Anxa6, Plpp1, Calm2, Vkorc1, Svep1, Ftl1, Epb41l3, Fgfr1, Slc25a4, Col4a1, Gsto1, Col6a3, Mtch1, Timm23, Fkbp1a, Tmed3, Serpinf1, Nedd4, Hdlbp, Nucb1,
Postn, Cnn3, Adamts1, Timp2, Anxa2, Cdo1, Tgfb1i1, Rcn3, Carm1, Gm8225, Slc3a2, Atp6v0d1, Impdh2, Itm2b, Ero1a, Calr, Uqcc2, Fzd2, Tuba1a, Thbs3, Anxa5, Ranbp1, Cd248, Atp6v0c, Vcan,
Lama4, Aspn, Prdx4, Hoxc8, Peg3, Septin2, Ifitm3, Rplp2, Pcolce, Rps5, Tpm4, Asah1, Sh3gl1, Col3a1, Tmem223, Ifitm2, Slit3, Pcna, Nrk, Rpl13, Sec31a, Elob, Rpn2, Acta2, B3gnt9,
App, Etfb, Lamp1, Pdia3, Mpnd, Tecr, Sparc, Ghr, Rpl39l, Syt13, Rps18-ps6, Hsp90ab1, Tuba1b, Manf, Lrrc59, Fkbp5, Gpc4, Aars1, Snrpd2, Srpx, Ptma, Itm2a, Col5a1, Creb3l1, Acat2,
Plagl1, Gars1, Hexa, Kdelr2, Grn, Man2a1, Klhl13, Agtr2, Rpl36, Crlf1, Actg1, Dnm1, Serpinh1, Gm12481, Copa, Col6a2, S100a4, Pygb, Tubb5, Rpl23a, U2af1, Kdelr3, Thbs1, Hspd1, Pmp22,
Dpt, Plpp3, Klf5, Myh9, Galnt2, Capn6, Mthfd2, Crtap, Vcam1, Apbb2, Lsm3, Mfap2, Oaf, Rpl28, Nutf2, 6820431F20Rik, Igf2r, Ppib, Mest, Lgr5, Mrgprf, Fkbp10, Rps2, Ptk7, Pabpc1,
Pcca, Thbs2, Ostc

Down-regulated or lower (297):
Bst2, 3930401B19Rik, Mid1ip1, Dlg3, Lpl, Arln, Iscu, Gpx4, B230219D22Rik, Nfkbia, Rnf130, Cstb, Ptgr1, Anxa1, Micos10, Atp5mc3, Hspb1, Pnp, Ubc, Slc16a1, Cdc42ep1, Smdt1, Rps15, Actn4, Ucp2,
Mtss1, Uqcr11, Atp6v1b2, Ltbp3, Malat1, Gm16374, Dcn, Rpl11, Islr, Cadm4, Ptgis, Tmem132a, Akap12, Serpine2, Tmbim6, Srsf5, Ctps1, Rspo1, Tmem150a, Cacnb3, Fn1, Id1, Zyx, Podxl, Tmem45a,
Tmem176b, Pacsin2, Fbln5, Add3, Cox5a, Rere, Dag1, Hoxa5, Mapkapk2, Rbp1, Sptbn1, Fbln7, Pdgfc, Dnaja1, Yaf2, Mif, Fap, Slc48a1, Rpl7a, Ogn, Snrpg, Anxa3, Rpl36al, Tnfrsf12a, Ctsl,
Tmem14c, Aldh1a2, Serpinb6b, Hacd4, H19, Creb3l2, Rab18, Ier3, Timp3, Rhoc, Vmp1, Ubr5, Nnat, Gas6, Col4a5, Phc2, Id3, Eno1b, Ecm1, H1f2, Cp, Inmt, Mmd, Oaz1-ps, Pkm,
Rpl34, C1s1, Sap30, Arhgef5, Phldb2, Paip2, Rpl17-ps10, Ptgs1, Syne2, Gpi1, H2bc22, Enpp2, Cox6a1, Fmo3, Rnf181, Xist, Selenop, Gnpda1, Pgrmc1, Vcp, Gpam, Gask1b, Saa3, Cyp1b1, Rhou,
Prdx1, Fth1, Hacd3, Rps26, Rps14, Ndufa6, Angptl7, Zfp385a, Ankrd13c, Gm10268, Mbnl1, Kcnab1, 1200015M12Rik, Plce1, Gpm6a, Tmem176a, Por, Crip1, Cav1, Fads2, 1200016E24RIK, Ndufa8, Gsta4, Hspa8, Ugt1a10,
Kdr, Tmem119, Lum, Sfrp1, Cavin2, Atp5f1d, Rps29, Zfp36l1, Cd200, Ybx3, Eef2, Arhgdib, Gata6, Ctla2a, Gclm, Ccn2, B4galt1, Ccni, Serping1, Hacd2, Hsp90aa1, Isyna1, Dynlt3, Bnc1, Pls3,
Olfml2b, Tmem98, Ezr, Oaz1, Mgp, Wt1, Ccdc80, Chchd2, Tceal9, Pcyox1, Igfbp3, Bsg, Mfap5, Gng5, Tgm2, Mvb12a, Igfbp4, Btg2, Cd151, Mdh2, BC005537, Chchd2l2, Rras2, Ccnd1, E430024C06RIK,
Ahcy, Akt1, Klf9, Ndfip1, Tgfb3, Rps6-ps4, Sipa1l2, Grina, Jup, Plxnb2, Tmeff2, Stard10, Slc25a3, F2r, Ldhb, Fgf18, Col4a6, Celf2, Upk3b, Gas1, Bex3, Lbp, Myrf, Coxfa4, Pfn2,
LOC100504949, 6720475J19Rik, Pdpn, Stk26, Vamp8, Cox6c, Plod2, Gsn, St6gal1, Fhl1, Rhob, F11r, Aldh1a1, Tpt1, Tm4sf1, Man2b1, Loxl1, S100a16, Pmepa1, Ahcyl1, Igfbp7, Fis1, Tmsb4x, Pnp2, Gabarapl1,
Tpd52, Rpl17-ps9, Tsc22d1, Uqcrfs1, Higd2a, Uqcrb, Lox, C1qtnf1, C3, Cldn15, Atp1b1, Snta1, Atp6v1f, Lgals1, Nherf1, Igfbp6, Mgst1, Slc43a3, H6pd, Gm7334, Rpl26, Palld, Creg1, Amotl2, Sidt2,
Adh1, Nrep, Bicc1, Laptm4b, Ptprf, Pakap, Htra1, Clic4, Rps4l, Laptm4a, Cox14, Gstm2, LOC100505088, Ermp1, Fmo1, Grb10, Rbbp7, Tpi1, Psma2, Dhrs3, Alad, Igf2

Gene list: Akt1 KO mouse GSE2746 sample 224
Study: GSE2746
